Silenced gene: DDX43
Organism: Homo sapiens
Source: CM4AI KOLF21J CRISPRi Gene Perturbation Atlas, Harmonizome

Up-regulated genes (263):
ABCC11, ACACB, ACER1, ACSL5, ACVRL1, ADAD2, ADGRF5, ADGRG3, AGO1, AIRIM, ALAS2, ALOX12B, ALOX5, AMPD1, ANGPTL7, AP2B1, APOF, ASB15, ATOH1, ATP6V0A2, ATXN7L2, AVP, C17orf114, C1QTNF1, C1QTNF2,
CAMK2B, CAPN9, CARD8, CCR4, CCR8, CD68, CES5A, CFAP184, CFAP45, CFAP52, CFAP54, CFAP99, CFB, CFH, CHRD, CLDN16, CLEC6A, CLIC5, COMMD6, COPZ2, COX5A, COX7B, CPB1, CRYGA, CTSS,
CUL9, CXCR2, CXorf65, CYP4A22, DAW1, DDX43, DRP2, EHF, ESM1, EVPLL, FAM153A, FAM221B, FAM90A1, FARS2, FBXL6, FBXO40, FBXO8, FCGR2A, FFAR4, FGD2, FGF10, FGF7, FIMP1, FLAD1, FNDC8,
FNDC9, FOXE3, FOXN4, FOXP2, FPR3, FZD2, GAD2, GATA2, GCNT3, GDF10, GFI1B, GJB3, GJC2, GJD4, GOLGA6C, GOLGA8H, GOLGA8T, GOLM1, GPBAR1, GREM2, H2BC3, HAPLN2, HCFC1R1, HNRNPAB, HRG,
HSBP1, HTR2A, IL17RB, INSL6, IRGM, IRX5, ISL1, ITGA11, ITGA8, IYD, IZUMO3, KASH5, KAZN, KCNA2, KCNE2, KCNJ10, KCNK3, KCNMB1, KCNN4, KLHL32, KLHL6, KLK14, LAMP5, LBHD2, LGR6,
LILRB3, LIX1, LOXL3, LRIT3, LRRC70, LRRK2, LVRN, MAL, MAP3K14, MAPK11, MEIOSIN, MESP1, METRN, MMP10, MPL, MRLN, MRPL21, MRPL42, MUC22, MYLK4, NASP, NAT1, NDUFA10, NDUFA11, NFYA,
NOG, NPC1L1, NR1H2, NR1I3, NRAP, NRGN, NUP210, ODAD4, OGT, OR9Q1, OXER1, OXGR1, PAG1, PDP1, PECR, PET117, PGCKA1, PIP4K2B, PITX3, PIWIL3, POU4F3, PPBP, PPP1R14D, PPP1R2, PRAP1,
PRB4, PRL, PRR20G, PSG8, PSMA4, PSMA8, PTPRC, RANBP3L, RARRES2, RASL10A, RAX, REG1A, RGS8, RMND5B, RNASE1, RND2, ROPN1L, RPL32, RPLP1, RPLP2, RPS13, RPS24, RPS4X, RRAS2, RSAD2,
S100B, SCIMP, SEC61B, SENP3, SERPINB4, SERPINB5, SGO2, SHOX, SIAH3, SLA2, SLC16A11, SLC25A40, SLC25A43, SLC2A5, SLC45A2, SLC60A1, SMARCAL1, SNRPG, SPATA31G1, SPDYE11, SPDYE2B, SPIN2A, SPX, STAP1, STEAP4,
STMN1, STMND1, STPG3, SULT1A2, SUPV3L1, SYDE1, TACR2, TEX13C, THNSL1, TLE6, TLE7, TM4SF20, TMEM167A, TMEM177, TMEM184A, TMEM276-ZFTRAF1, TMEM63C, TPPP2, TRMT10C, TRPV6, TTLL8, UBE2QL1, UGT3A2, UPP2, VWA3A,
VWC2L, WDR64, WNT8B, ZBTB12, ZBTB16, ZBTB7A, ZCCHC9, ZDHHC23, ZMYND10, ZNF501, ZNF703, ZNF804B, ZNF835
